# CPC006 MCF7 6H-salermide-120.0

Organism: Homo sapiens
Source: Enrichr library LINCS L1000 Chem Pert
Set type: genes differentially expressed after treatment with a drug or compound
Resource: https://clue.io/

Up-regulated or higher (125):
ABCA5 ADCYAP1 ADH5 AGK AK2 ALG8 AMACR AMDHD2 ANXA2P1 AP2S1 ARHGEF3 ARID5B ATP1A1 ATP2B3 ATP2C1 AVP BAHCC1 BAZ2A BCL10 BCL7C BCLAF1 BHLHE40 BOP1 BRF2 C11orf71
C2CD5 CA14 CA4 CACNG4 CACNG5 CARMIL1 CCDC59 CCKBR CCL25 CCND2 CCR9 CD244 CD40 CDC40 CDH3 CEP76 CFH CHD8 CHKB CLDN7 CNPPD1 COIL COPZ2 DGCR11 DHRS7
DLEC1 DNAH6 DTNA DUSP5 DYRK2 EGFR EHD2 EI24 EIF1AX ESR1 EXD3 FAIM FAM149B1 FBXL12 FGF5 GABRB3 GLP2R GOLGA1 GPATCH8 GPC1 GPR107 GPR137 GPR22 GREM2 H2BC4
HACD3 HAVCR1 HDAC6 HEMK1 HIC2 HIGD2A HLF HNF4G HOMER2 HSPA13 IKZF1 INKA2 ITGA7 ITPR1 IVNS1ABP JPT2 KIRREL1 KRT84 LAP3 NALF1 NOP14-AS1 NR0B2 NRF1 ODAD2 ODR4
P4HA2 PCGF2 PLXDC1 PNP PRCP PWP1 RAD50 REEP5 SH3BP5 SLC29A1 SMNDC1 SORBS3 SPAG7 SYK TAF1A TG TLCD3A TRIM13 UBE2C UBQLN2 UTP14A VAPB ZWINT ZXDB ZXDC

Down-regulated or lower (49):
- ACAA1 (acetyl-CoA acyltransferase 1)
- ACRV1 (acrosomal vesicle protein 1)
- AFF1 (ALF transcription elongation factor 1)
- AGGF1 (angiogenic factor with G-patch and FHA domains 1)
- ALDH9A1 (aldehyde dehydrogenase 9 family member A1)
- ALDOA (aldolase, fructose-bisphosphate A)
- ANK2 (ankyrin 2)
- APOA1 (apolipoprotein A1)
- ARHGAP25 (Rho GTPase activating protein 25)
- ASAP2 (ArfGAP with SH3 domain, ankyrin repeat and PH domain 2)
- ASGR1 (asialoglycoprotein receptor 1)
- ASGR2 (asialoglycoprotein receptor 2)
- CASP7 (caspase 7)
- CD320 (CD320 molecule)
- CDC42 (cell division cycle 42)
- CHEK2 (checkpoint kinase 2)
- CHST3 (carbohydrate sulfotransferase 3)
- CLEC1B (C-type lectin domain family 1 member B)
- COG7 (component of oligomeric golgi complex 7)
- COPB2 (coat protein complex I subunit beta 2)
- CPNE3 (copine 3)
- CTNNA1 (catenin alpha 1)
- DDR1 (discoidin domain receptor tyrosine kinase 1)
- DLG1 (discs large MAGUK scaffold protein 1)
- DUSP1 (dual specificity phosphatase 1)
- EED (embryonic ectoderm development)
- EGFR (epidermal growth factor receptor)
- ELOC (elongin C)
- EPB41L1 (erythrocyte membrane protein band 4.1 like 1)
- FAM163A (family with sequence similarity 163 member A)
- FLJ11292
- GRAMD1C (GRAM domain containing 1C)
- HMG20B (high mobility group 20B)
- IDH3G (isocitrate dehydrogenase (NAD(+)) 3 non-catalytic subunit gamma)
- ITGB3BP (integrin subunit beta 3 binding protein)
- JMJD6 (jumonji domain containing 6, arginine demethylase and lysine hydroxylase)
- JMJD7 (jumonji domain containing 7)
- MCOLN1 (mucolipin TRP cation channel 1)
- NRAS (NRAS proto-oncogene, GTPase)
- PGRMC1 (progesterone receptor membrane component 1)
- PPIC (peptidylprolyl isomerase C)
- PPID (peptidylprolyl isomerase D)
- QTMAN (queuosine-tRNA mannosyltransferase)
- SNTB2 (syntrophin beta 2)
- TRIM2 (tripartite motif containing 2)
- TUBB6 (tubulin beta 6 class V)
- UBE2J1 (ubiquitin conjugating enzyme E2 J1)
- ZNF274 (zinc finger protein 274)
- ZNF669 (zinc finger protein 669)
